Organism: Mus musculus
Source: Enrichr library Gene Perturbations from GEO
Set type: genes differentially expressed after knockdown, knockout, mutation or overexpression of the named gene
Resource: http://www.ncbi.nlm.nih.gov/geo/

Up-regulated or higher (431):
9530068E07Rik, Aamp, Acta2, Actb, Actc1, Actg1, Actn3, Actr3, Ahnak, Aimp1, Aimp2, Akirin2, Akr1a1, Amot, Anapc5, Angptl2, Ank1, Ankrd10, Anxa1, Anxa2, Anxa5, Ap1s1, Apobec2, Apoe, App,
Arf1, Arfgap2, Arhgdia, Arhgdib, Arl2bp, Arl6ip5, Arpc2, Atox1, Atp1b3, Atp5if1, Atp5po, Atp6v0c, Atp6v1g1, Azin1, B2m, Basp1, Bgn, Bin1, Bmi1, Brk1, C1qa, C1qc, C1qtnf3, Ca3, Cacng1,
Calm1, Calu, Camk2b, Capns1, Casq1, Cav3, Cbfb, Ccl9, Ccr2, Cd164, Cd52, Cd53, Cd63, Cd74, Cd81, Cd93, Cd99, Cdc42, Cdkn1c, Cfd, Cfl1, Cilp2, Cited2, Ckb, Clic4,
Cltc, Cnn3, Col1a1, Col1a2, Col3a1, Col4a1, Col4a2, Col5a1, Col5a2, Col6a1, Col6a2, Col6a3, Col8a1, Copa, Coro1c, Cox6a1, Cpe, Cpne3, Cpt1a, Crip1, Crtap, Csnk1a1, Cst3, Cstb, Ctnnb1,
Ctps1, Ctsb, Ctsk, Ctsl, Ctss, Cyb5r3, Cyfip2, Dcn, Dnaaf10, Dnajc8, Dstn, Dynll1, Eef1a1, Eif3j1, Eif4a2, Eln, Emp1, Emp3, Eno1b, Epn1, Erh, Esd, Fbln2, Fbn1, Fkbp1a,
Fmod, Fn1, Fndc1, Fstl1, Ftl1-ps2, Gabarap, Gas1, Gja1, Gm11353, Gm11847, Gm15772, Gm6570, Gnai2, Gng5, Gpc1, Gpi1, Gpx3, Grcc10, H19, H1f0, H2-Aa, H2-Ab1, H2-D1, H2-Eb1, H2-K1,
H2-Q7, H2-T18, H2bc4, H3f3a, H3f3b, Hcfc1r1, Hgs, Hif1a, Hint1, Hk1, Hmgn1, Hnrnph1, Hp, Hspa5, Hspb8, Hspg2, Htra1, Dap, Ifi211, Ifitm3, Igf2, Igf2r, Igfbp6, Igsf10, Il10rb,
Islr, Itgb1, Itm2a, Itm2b, Itm2c, Jtb, Jund, Kctd12, Kdelr1, Lamp2, Laptm4a, Laptm5, Lats2, Ldha, Lgals1, Lgals3, Lgmn, Lims1, Lmna, LOC674800, Lpp, Lrp1, Lsp1, Lum, Ly6a,
Ly6c1, Ly6e, Lyz2, Macf1, Maged2, Map1lc3a, Marcks, Mbnl1, Mcrip1, Mef2d, Mfap5, Mfge8, Mgp, Midn, Mir686, Mmp14, Morf4l1, Morf4l2, Msn, Mt1, Mt2, Psap, Myadm, Myf6, Myh4,
Myl1, Myl12b, Myl4, Mylpf, Myod1, Myog, Napa, Ndfip1, Ndufb3, Nfe2l1, Nfkb1, Nisch, Nnt, Nomo1, Nop10, Npc2, Npm1, Nras, Nrep, Oaz1-ps, Oaz2, Ociad1, Ogn, Pabpc1, Pcbp1,
Pcdha12, Pdgfra, Pdk4, Pdlim1, Pdlim3, Peg3, Pgk1, Pgm2, Phlda3, Phtf2, Plac9, Plat, Plk3, Plp2, Plpp1, Pnrc2, Polr2l, Postn, Ppia, Ppic, Prdx1, Prkar1a, Pkd2, Prnp, Psma2,
Psma3, Psma6, Psmb3, Psmb5, Psmc6, Psmd6, Psmd7, Ptma, Ptms, Ptp4a1, Ptp4a2, Pttg1ip, Pvalb, Qdpr, Rab18, Rab5a, Rabac1, Rac1, Rack1, Ran, Rbbp7, Rbm3, Rcan1, Rela, Rflnb,
Rgs5, Rhob, Rhoc, Rhoq, Rin2, Rnase4, Rnasek, Rpl10a, Rpl13, Rpl18, Rpl19, Rpl21, Rpl22l1, Rpl27a, Rpl3, Rpl34, Rpl37, Rpl41, Rpl5, Rpl6, Rpl7, Rpl7a, Rplp1, Rps10, Rps11,
Rps15a, Rps16-ps2, Rps17, Rps18-ps6, Rps23, Rps26, Rps27a, Rps27rt, Rps28, Rps3, Rps3a1, Rps5, Rps6, Rps7, Rrad, Rsrp1, Rtn2, Rtn4, S100a11, S100a4, S100a6, Scd2, Scn1b, Scx, Sec61a1,
Selenof, Selenot, Septin7, Serinc3, Serp1, Serpina3n, Serpinb6a, Serpinf1, Serping1, Serpinh1, Sfr1, Spp1, Sgta, Sh3bgrl, Shisa5, Ski, Slc25a36, Smad1, Smdt1, Snrpd2, Snrpe, Snx3, Snx6, Sparc, Sparcl1,
Spg21, Srsf11, Sumo3, Surf4, Sypl1, Sypl2, Tagln2, Tcf12, Tcirg1, Tff1, Tfrc, Thbs1, Timm17b, Timp1, Tmed3, Tmed7, Tmem119, Tmem176b, Tmem259, Tmem43, Tmem70, Tmod3, Tmsb10, Tmsb4x, Tnni1,
Tnnt1, Tob1, Tpm4, Tpp1, Tspo, Tuba1a, Tuba1b, Tuba1c, Tubb5, Tubb6, Twf2, Txn1, Txnip, Tyrobp, U2af2, Ubb, Ubc, Ubl5, Uck2, Uqcr10, Vamp8, Vasp, Vbp1, Vkorc1, Vmp1,
Wdr1, Xirp1, Ywhag, Ywhaz, Zfand6, Zranb2

Down-regulated or lower (169):
Abcb4, Abcd3, Acadl, Acadm, Aco2, Acot13, Acsl1, Acta1, Acyp2, Adss1, Ak1, Alas1, Aldh1a1, Aldoa, Ank, Ankrd2, Aox1, Art1, Atp2a1, Atp2a2, Atp5f1a, Atp5f1c, Atp5f1e, Atp5mj, Atp5mk,
Atp5pf, Atp6v0b, Cab39, Cacna1s, Cebpb, Chchd10, Chchd3, Cisd1, Ckmt2, Clip1, Coq10a, Coq9, Cox6a2, Cox7b, Cox7c, Cox8b, Crat, Cs, Csde1, Cyp2e1, Dbp, Ddit4, Dmpk, Ech1, Eci1,
Eef1a2, Eef2, Egln1, Entpd4, Etfa, Etfb, Fabp3, Fh1, Fth1, Gatd3a, Gm10221, Gnas, Golga4, Gpam, Gsn, Gys1, H1f2, Hadh, Hadhb, Hba-a1, Hba-a2, Hbb-b1, Hbb-b2, Hrc, Hsp90ab1,
Hspa9, Idh2, Inmt, Kif1c, Klf9, Klhl21, Lamp1, Ldb3, Ldhb, Lpin1, Lpl, Mb, Mbd3, Mdh2, Mfn1, Mgst1, Mgst3, Mid1ip1, Myh1, Myh14, Myl2, Myl3, Myom1, Ndufa11, Ndufa8,
Ndufa9, Ndufab1, Ndufb11, Ndufb2, Ndufb5, Ndufb6, Ndufb8, Ndufb9, Ndufc1, Ndufs1, Ndufs2, Ndufs3, Ndufs6, Ndufv1, Ndufv2, Nek7, Nr1d2, Nrap, Oxct1, Park7, Pcp4l1, Pde4dip, Pdha1, Phpt1, Phyh,
Pla2g12a, Plin4, Pnpla2, Pptc7, Psmb7, Ptp4a3, Pygm, Ramp1, Rbm38, Retreg1, Rhou, Rnf10, Ryr1, Scd1, Sdhb, Sdhc, Sdhd, Slc25a20, Slc25a4, Slc2a4, Sod1, Sprr1b, St3gal5, Tango2, Tcea3,
Tef, Timp3, Tle5, Tnnc1, Tnnc2, Tnnt3, Tpm2, Tpt1, Trp53inp2, Ube2b, Uqcrb, Uqcrc1, Uqcrc2, Uqcrq, Usp2, Vegfb, Wfs1, Ybx1, Ybx3

Gene set: Dmd Deficiency mouse GSE897 sample 914
Study: GSE897
